# Neat1 Cerebral Frontal Cortex GSE126814 1

Organism: Mus musculus
Source: Enrichr library RNAseq Automatic GEO Signatures Mouse
Set type: genes differentially expressed between conditions of a GEO RNA-seq study

Up-regulated or higher (250):
Tiam1, Rpl8, Atp8b2, Rnf2, Vwa3a, Rtn3, Zfp423, Cetn3, Ppp2r5b, Serpini1, Zfp941, Col6a2, Slc13a5, Gm12161, Rims1, Eif2s3x, Kcnj3, Sirpa, Rpl10-ps3, Zfp788, Gm20474, Ctss, Abhd16a, Rps14, Rfk,
Rbm3, Sntb2, Acat2, Gpr137c, Tceal1, Fdps, Slc3a2, Fgfr3, C1qa, Mybpc2, Ptpn20, Scg2, Dusp8, Dvl2, Rpl37rt, Tsen34, Zkscan16, Jun, Stard10, Hirip3, Ap1g2, Slc5a5, Msln, Cox7a2l, Stard4,
Sqle, Nsdhl, Rbm38, Agfg2, Wsb1, Kif5c, Trmt112, Cyp4f15, Mvd, Sox17, Yipf3, Kcnt1, Smarca1, Snx25, Rhoc, Dennd6b, Cygb, Nampt, Mus81, Arl6ip4, Plekho2, Pcsk4, Rps23, Itih3, 2310022B05Rik,
Rps6kl1, Mrpl49, Rpl9, Smarcd3, Slc5a6, Dipk1a, Lamc2, Gm10288, Rpl10a-ps1, Rpl18a, Anxa8, Rpl18, Gprasp1, Frmd8, Gm15765, Mpnd, Rpl30, Gpsm1, Zfp62, Tceal3, Trafd1, Rpl13, Dhcr24, Foxo3, U2af1l4,
Zcchc3, Hmgb3, Cidea, Ntng2, Tspoap1, Ppp1r13b, Ctsf, Eif4b, Nr2f1, Ucp3, Iqschfp, Suv39h1, Gm10269, Abhd14b, Pcsk9, Ccs, H2ac20, Prune2, Zwint, Shc2, Sun2, Ppfia3, Ca4, Atp11b, Hmgcr,
Pde8b, Rps25, Naca, Zyx, Doc2a, Fau, Mrpl54, Ddx3x, Rspo3, Zfp516, Bahd1, Tox3, Arglu1, Kcnj4, Fdft1, Tmtc1, Plek, Sox18, Lig1, Zfp316, Tkt, Gm9843, Mxi1, Gm10845, Hnrnpa0,
Snx32, Rtp1, Rps5, Rps27, Rps16, Rgs12, Meis3, Hmgcs1, Gm10443, Kctd1, Rpl3, Ppfia4, B4gat1, Id2, Mmab, Camk2b, A930017M01Rik, Slc26a2, Sgsm2, Lmo3, Bcl11b, Krt222, Rpl4, Rdh11, Gm10275,
Bche, Zfp629, Rpl21, Arhgef39, Slitrk2, Arrdc1, Rps27a, Zfp239, Vegfb, Jmy, Slc29a1, Surf1, Rpsa, Rpl14, Rasgef1c, Rps4x, Gm6293, Entpd2, Suclg2, Gdf7, Rpl17, C130074G19Rik, Insig1, Tfip11, Pcdh11x,
Timm29, Cyp2d22, Tspyl2, Rsrp1, Tmem86a, Igfbp5, AW549877, Gm15500, Pcdhga1, Mtrnr2l7, Tmem184b, Pamr1, Gtf2ird2, Nupr1, Robo2, Pik3r1, Rps11, Kif1a, Rps19, Rps7-ps3, Frmd6, Ppp1r3f, Pfdn5, Rps26, Bnip2,
Smim30, Fam89b, Cwf19l2, Gm12191, Sumo3, Pilra, Rhou, Klf16, Cbx3-ps6, H2bc27, Use1, Rpl23a, Klhl40, Rap2b, Col6a1, Rps7, Fen1, Rps3a1, Gm2445, Dlgap1, Zdhhc8, Kcnj11, Ldlr, Rps8, Gm8203

Down-regulated or lower (250):
1700102P08Rik, 2310022A10Rik, 4933415A04Rik, Grp, Aasdh, Acad12, Adam19, Adamts18, Adcy10, Akap13, Akt2, Aldh1a3, Aldh1a7, Ankrd23, Anxa11, Apln, Arhgap4, Ark2c, Arl5c, Arpc1b, Arrdc3, Arsk, Art2b, Atm, Bbs1,
BC024978, Bdh2, Brms1, Btbd16, Btg2, C1ra, Cacng4, Cbx2, Ccdc146, Ccdc3, Cd1d1, Cd6, Cdk14, Celsr2, Cep152, Cfap100, Chrna5, Cimap1a, Clec16a, Clspn, Cnih3, Cobll1, Col15a1, Col17a1, Colq,
Commd7, Cox7c-ps1, Ctxnd1, Cxxc4, D16Ertd472e, D430041D05Rik, Ddi2, Ddit4, Depp1, Dguok, Dlec1, Dnajb13, Dock10, Dpp9, Efhd1, Ehd1, Ell2, Eml1, Enpp2, Erbb3, F8, Fign, Fkbp2, Fos, Fosb,
Galnt17, Gcnt4, Rgs16, Gfra2, Gjc3, GM10160, GM10181, Gm10221, Gm10297, Gm10608, Gm12584, Gm12807, Gm14445, Gm15665, Gm17409, Gm17907, Gm19963, Gm21663, Gm3160, Gm3248, Gm44245, Gm5105, Gm5703, Gm6374, Gm7488,
Gm8108, Gm8428, Gm8797, Gm9913, Gmeb1, Gnrh1, Grhl1, Grin2b, H2bc4, H2bc6, H3c1, H3c11, Helb, Homer1, Hpse, Ier2, Igfbp4, Il11ra1, Il12a, Inf2, Ints10, Klf2, Klhl3, Lgi1, Lhx9,
Lig3, Lrpprc, Ltbp3, Ly6c2, Lynx1, Lztr1, Man1a, Map3k11, Map4k2, Mapk11, Mcam, Mdfic2, Mdn1, Med23, Mettl16, Mical2, Mindy4, Mmachc, Mpzl3, Mrpl11, Ms4a6b, Myh6, Myh7, Myl4, Myo18b,
Myo5a, Nbeal1, Nfasc, Nhej1, Nlrc5, Nmb, Nmral1, Lnpk, Olig1, Olig2, Opalin, Or11a6-ps1, P4ha3, Pcdhb5, Pcsk1, Pex5l, Pias4, Pisd, Plaat3, Plcd4, Plxdc2, Plxnb3, Pou6f2, Ppm1h, Prkdc,
Proser2, Prss35, Ptgs2, Ptprf, Pxdn, Pygm, Rasgrp2, Rbm41, Rbpj-ps3, Recql5, Riox2, Rmnd1, Robo3, Ror1, RP23-385G14.1, Rpe, Rpl15-ps2, Rras2, Ryr1, Ryr3, Saa3, Sccpdh, Scn7a, Sec61a1, Serinc5,
Sfxn3, Sgk3, Sgsm1, Shc4, Siglecl2, Slc10a7, Slc12a2, Slc22a30, Slc25a43, Slc36a1, Slc43a2, Slco3a1, Slit3, Snx15, Sorl1, Sostdc1, Spg11, Spred3, St8sia5, Stard3, Tagap, Tango2, Tbc1d9b, Tdo2, Tigar,
Tmeff2, Tmem91, Tmprss7, Tnnc1, Trim59, Trpc4, Tspan33, Ttll3, Tubb4b-ps1, Tulp1, Ubash3a, Ube2t, Ubxn2b, Uggt1, Unc45a, Usp39, Utp14b, Vps13c, Wdtc1, Whrn, Ywhaq-ps3, Zdhhc14, Zfp813-ps, Zfta, Zmat3

Study: GSE126814
